Gene list: Screen Isoginkgetin Blocks Elongation GSE86857 28
Species: Homo sapiens
Database: Enrichr library RNAseq Automatic GEO Signatures Human
Study: GSE86857
Set type: genes differentially expressed between conditions of a GEO RNA-seq study

Up-regulated or higher (250):
ACLY, ACTB, ACTG1, ACTN1, ACTN4, ACTR3, AHNAK2, AKAP12, ALCAM, ANXA1, ANXA2, ANXA5, AP2B1, APP, ARCN1, ARF1, ARHGDIA, ARL6IP1, ARPC2, ASPM, ATP1A1, ATP5F1B, B2M, B4GALT1, BASP1,
BAZ1B, BCLAF1, BTBD9, BTF3, CALD1, CALM1, CALR, CANX, CAP1, CAPN2, CAPRIN1, CAPZA1, CAST, CAV1, CCNI, CCPG1, CCT5, CD24, CD44, CD47, CD59, CDC42, CENPE, CENPF, CFL1,
CHD3, CLIC4, CLTA, CLTC, CNBP, CNN2, COL4A2, COL5A1, CSDE1, CSRP1, CTNNA1, CTNNB1, CUL4B, CYCS, CYP51A1, DAP, DDX21, DNAJA1, DSG2, DST, DSTN, EBNA1BP2, EEF1A1, EEF1B2, EEF1G,
EEF2, EIF1AX, EIF2S2, EIF3C, EIF3E, EIF4H, EIF5A, ENAH, ENO1, EPRS1, EZR, FAT1, FBLN1, FBN1, FERMT2, FKBP4, FLNA, FN1, FSCN1, FSTL1, FTH1, FTL, GALNT1, GANAB, GAPDH,
GDI2, GNAS, GOLGA4, GOLPH3, GSN, GSPT1, H4C11, HDLBP, HIF1A, HMGB1, HSP90AA1, HSP90AB1, HSP90B1, HSPD1, IL6ST, IQGAP1, IRAK1, ITGA11, ITGA6, ITGAV, ITGB1, KDELR2, KIF5B, KRT17, KRT7,
KRT8, KTN1, L1CAM, LAMB1, LAMP1, LDHA, LDHB, LIMCH1, LMAN1, LMNA, LRRC59, LRRFIP1, MAP1B, MCAM, MET, MORF4L2, MSN, MTDH, MTPN, MTRNR2L11, MTRNR2L12, MYH9, MYL12A, MYL12B, MYO10,
MYO1C, NOLC1, NONO, NPM1, NPR3, NQO1, NRAS, NSUN2, NUCKS1, NUCLEOLIN, ODC1, OXCT1, P4HB, PABPC1, PAICS, PALLD, PDIA3, PDLIM5, PFN1, PGAM1, PKM, PLOD2, PLS3, PPIA, PPIB,
PPP1CB, PRDX1, PTMA, PTP4A2, PTPRK, PXDN, RAI14, RDX, RHOA, RIMBP3C, RPL19, RPL26, RPL8, RPL9P8, RPS10, RPS12, RPS27A, RPS6, RTN4, RTRAF, S100A6, SCARA3, SEMA3C, SEPTIN2, SEPTIN7,
SERBP1, SF3B1, SMARCA5, SPDL1, SPTBN1, SRP14, SSRP1, ST13, STOM, STT3B, TAGLN2, TARS1, TAX1BP1, TCP1, TGFBI, THBS1, TIMP2, TKT, TLN1, TMBIM6, TMOD3, TMSB10, TMSB4X, TPI1, TPM1,
TPM2, TPM3, TPM4, TRIM16L, TRIO, TUBA1B, TUBB, TUBB6, UBB, UBC, VCP, VDAC1, VIM, WDR1, WNT5A, XRCC5, XRCC6, YBX1, YWHAE, YWHAG, YWHAQ, YWHAZ, ZBTB38, ZFHX3, ZFP91

Down-regulated or lower (250):
ABCC2, AC010970.2, AC011330.5, ACVR2B, ADCY9, ADGRE2, ADPGK, AFG3L1P, AHSA2P, AKAP13, ARFRP1, ARID3A, ARRDC1, ASS1, AUP1, AZIN1, B3GNT7, BMP5, C19orf48P, CCNL1, CDC5L, CDT1, CFAP54, CLK3, COX7C,
CPSF4, CSAD, CSKMT, CTC1, DAG1, DBP, DDX31, DDX39B, DGCR8, DKC1, DNAJB12, DNASE1, DPH7, DSTYK, EIF4A1, EIF4A2, EML2, ENKD1, EP400, EZH2, FANCA, FASTKD4, FGF23, FSD2, GABRE,
GAREM2, GDF7, GGA1, GLRX5, GNL3, GUCY2EP, H2AC25, H2AC8, H2BC8, H3C8, H4C16, H4C2, H4C5, H4C8, H4C9, HERC2P3, HES7, HINT3, HLA-DQA1, HP1BP3, HSPA8, JAM3, KAT7, KAZALD1, KCNAB2,
KDM2B, KHDC4, KLF15, KLHL21, LAMA1, LCMT2, LOC102724594, LRRC37A, LRRC37A4P, MAP1LC3B, MARS1, MFSD12, MICA, MID1IP1, MIDN, MOV10, MRPS25, MST1R, MT-CO2, MT-ND1, MT-ND3, MT-ND5, MT-ND6, MTND1P23, MYO19,
MZF1, NBPF11, NBPF15, NBPF9, NCALD, NDRG1, NEMP1, NKTR, NOP53, NOP56, NOTCH1, NPC1, NPM1P14, NSMF, NUTM2HP, ODF2L, PCNX3, PDCD11, PDE10A, PFAS, PHB2, PLEKHJ1, PMS2P7, POLG, POLH,
POLR2J3, POLR3A, POM121C, PRCP, PRDM15, PRDX3P1, PRMT7, PRPF38B, PRRG3, PSMD10P1, PTCD3, PTCH2, RABGGTB, RACK1, RANBP1, RBM5, RBMX, RDH13, RFC4, RGS16, RHOF, RIMKLB, RMND5B, RP1-34B20.21, RP1-76C18.1,
RP11-423H2.1, RP11-47I22.4, RP11-488L18.4, RP11-677M14.6, RPL10, RPL12P16, RPL13, RPL13A, RPL17, RPL18A, RPL21, RPL22L1, RPL23, RPL23A, RPL27A, RPL3, RPL32, RPL4, RPL5, RPL7A, RPLP2, RPS11, RPS13, RPS18, RPS2,
RPS20, RPS3A, RPS8, RPSA, SCAND3, SCYL3, SDC4, SEMA6D, SETD6, SGK1, SH3GLB2, SHF, SHISA9, SIAE, SLC12A3, SLC25A25, SLC7A2, SMAD6, SMG1P1, SMG1P4, SNHG32, SNHG33, SNX31, SPIRE2, SPPL2B,
SRP54-AS1, SSBP2, STAG3L2, SULT1A1, SUPT7L, SYT14, TAF1D, TAPBP, TBX3, TENT4A, TEX2, TFAP2A, TICRR, TLE3, TM4SF1, TMC5, TMEM107, TMEM214, TMEM238, TNPO2, TPT1, TRAF4, TRMT5, TSPAN14, TSPAN8,
TTC19, TTI2, TYSND1, USP49, USP8, VMP1, VPS13D, VRK3, WASH5P, WDPCP, WDR6, WEE1, ZBTB25, ZBTB45P2, ZDHHC23, ZNF302, ZNF333, ZNF397, ZNF432, ZNF507, ZNF638, ZNF692, ZNF740, ZNFX1, ZNG1C
